NUDT1
Homo sapiens, Harmonizome dataset LINCS L1000 CMAP CRISPR Knockout Consensus Signatures

nudix (nucleoside diphosphate linked moiety X)-type motif 1. Misincorporation of oxidized nucleoside triphosphates into DNA/RNA during replication and transcription can cause mutations that may result in carcinogenesis or neurodegeneration. The protein encoded by this gene is an enzyme that hydrolyzes oxidized purine nucleoside triphosphates, such as 8-oxo-dGTP, 8-oxo-dATP, 2-hydroxy-dATP, and 2-hydroxy rATP, to monophosphates, thereby preventing misincorporation. The encoded protein is localized mainly in the cytoplasm, with some in the mitochondria, suggesting that it is involved in the sanitization of nucleotide pools both for nuclear and mitochondrial genomes. Several alternatively spliced transcript variants, some of which encode distinct isoforms, have been identified. Additional variants have been observed, but their full-length natures have not been determined. A single-nucleotide polymorphism that results in the production of an additional, longer isoform (p26) has been described. [provided by RefSeq, Jul 2008] (NCBI Entrez Gene Database, 4521)

Link: https://ncbi.nlm.nih.gov/gene/4521
Set type: gene perturbation
Association: gene-gene associations by differential expression of gene A following perturbation of gene B
Measurement: gene expression by L1000 assay

Increased expression (250):
XIC S100A8 PTGS2 CXADR AQP3 LAMP3 RGCC S100A9 TNFSF10 DEFB1 C3 PROM1 OXA1L IFIT1 LSM5 WFDC2 CD74 IFITM1 FOLR1 IFI27 PODXL POLR1D GNAS DDR2 TFPI2
GRB7 RNASE6 VEGFA CTSH FGG CFB FN1 EFNA1 CD200 CRABP2 TGM2 DKK1 TPPP3 AREG EMX2 CSTA HSPB1 CLCA4 NME4 GPRC5A MX1 HP TAGLN2 LBH ALDH1A1
SELENBP1 AHNAK2 REG1A RGS10 CXCL8 HLA-DQA1 IFIT3 H1-2 BEX4 WIF1 NNMT ST6GAL1 PPP1R15A CYP4B1 CEMIP PDZK1IP1 RIPK4 TXNDC9 H2AC25 SST SCGB1A1 TSPAN1 SHC1 SINHCAF LCN2
SIK1 TM4SF1 DSTN ATP6V0E2 REPIN1 STEAP3 SLC5A6 CDKN1A PMEPA1 SLPI UBE2L6 IFI44L SMC1A FGB C14orf132 RRAS2 ADM STC1 ENAH FCGBP LMO2 CHI3L1 EDN3 SRGN TMSB15A
CRYBG1 HERC6 ARMCX2 MVP CA12 ZNF195 HDAC9 ATP5F1E KDM6A SIRT3 GRWD1 BAMBI IVNS1ABP TUBA4A LRP4 MUC4 CA2 DMBT1 B3GNT2 GPNMB THBS2 ALOX5AP ALDH3B1 TGFA TXN
LGALS13 TCTA CFI HLA-B FGF9 SERPINA1 SPON1 ZDHHC11 IFITM3 KCNN4 TMEM14B CSTB A2M CD1A TUBB2A DUSP10 CYP1A1 CRK CEACAM7 SLC22A4 ENO2 IDH2 FZD5 SFTPD ELF3
UBXN7 LSR DDT IFI44 PCSK1N RNASET2 PFDN4 SLC34A2 GCNT3 MUC16 NR1H2 MAP2K6 GPR183 PKM AKR1C3 MSRB1 RTP4 RSL1D1 TMEM132A RHOB TMEM231 TSC22D1 INAVA FZD6 RNH1
ZMAT3 ISG15 ORC4 S100A14 TRIM29 ACTA2 CEBPA GJA1 HCRT KRT13 PPP1CB MMP7 CAPNS1 GSTP1 S100A2 SELL RETREG1 RNASE2 APOH TRIM22 ASRGL1 NCF2 PLIN3 MRPL33 FBXW7
PSMB8 PLCB1 ADAMTS1 NEU1 POU2AF1 PSCA PTPRK CD1B DYRK3 COX7A2L HLA-DRA IFIH1 SPRR3 HLA-DOB CETN2 KRT6A KCNN3 DHRS7 NRGN FAM171A1 CALR SLC6A8 CHMP1B RPS17 F2RL1
EIF2S3 CD1E CRYM METTL5 CD58 RTN1 ENPP2 DAXX DBNDD1 YWHAH UQCRB APOC1 BCL11A H2AC6 PKP3 ITGA4 MNDA KRT7 YPEL5 RHCG VAMP8 LY86 MSLN IER5 FXYD2

Decreased expression (248):
COL11A1, STK10, WASHC4, RPS4Y1, EIF1AY, CILP, KDM5D, VCAM1, NID2, DNAJA3, AZGP1, S100P, AEBP1, GATM, RHOBTB3, GAS1, TFF3, SCGB2A2, SFRP4, COMP, ANK2, FBN1, PMP22, QKI, CDH11,
THBS4, DCN, ANXA6, MYBL1, CDO1, NAV3, ZFPM2, SRPX, MFAP2, HMGCS2, ZNF589, MTCL1, LOXL1, PLXNC1, TGFBR3, CDC20, VNN1, DHRS2, COL14A1, COL2A1, MEIS2, PDGFC, TYMS, XYLT1, CTSK,
LAMP5, OGN, PDGFRL, CDC7, WIPF1, G0S2, SNAI2, CRISPLD2, ADO, LCP1, PDGFD, DACT1, RPS6KA5, SERPINE2, COL5A1, ABAT, COL10A1, C7, SCUBE2, NOTCH2, ENPP1, GZMA, PDGFRA, SLIT2, PXDN,
RELB, GSTM3, PRKACB, CSF2RB, FABP4, CXCL12, CCL19, CRYBG3, COL3A1, GPR171, PIK3CD, DDX3Y, AGR2, UGT2B28, PPP2R5E, IGF2BP3, LPIN2, SORD, CDKN1B, GPM6B, IARS2, GZMK, MT1M, HOPX, COL5A2,
GCH1, GZMB, ITK, PJA1, TPD52, COL6A2, PTGDS, FBLN5, HSD17B2, VDAC1, TMEM176B, FMO1, TARP, PRF1, USP9Y, FRZB, ZBTB20, FST, PHACTR2, PPP1R13B, NR2F1, LIMA1, ANKRD12, TOMM34, WSB1,
ISLR, MAP7, GBP1, RPIA, WWC3, EFNB2, PDE10A, G3BP1, IQGAP2, ZNF91, ASPN, EXOSC10, KCNE4, MAPKBP1, THY1, DUSP6, TEX30, ABCA8, SIDT2, XPNPEP1, LRRC15, DHX15, HSD11B1, PRKCZ, COL16A1,
NOTCH2NLA, SGCD, NADK, ANO1, VPS13A, NTRK2, EPYC, STK38, TNS3, CNTN1, AKAP12, PTPRN2, KIF18B, RLIG1, EGFL6, GZMH, KIF1B, ERBB2, FAM13B, PER3, IL17RB, HMGB2, ARG1, BIRC2, ELN,
CSRP3, SLC39A14, SLC38A1, DIPK1A, RXYLT1, MLPH, RAB8A, BIRC3, IKZF1, CACNA1A, LAMB2, KDELR3, HPGD, ZFP36L1, DHDDS, MDC1, NR2F2, MAMLD1, ZW10, CAVIN1, SRGAP3, SUV39H1, AOX1, RXRA, GALNT7,
PWWP3A, ENPP4, BCHE, IGF1, ETFDH, GLRB, TSPAN13, PIP4K2A, NR1H3, RORA, CPS1, NUSAP1, MID1, INTS6, CPE, MFAP1, CYP39A1, DDAH1, NEK9, DPT, PDE3B, UAP1, PTCH1, PRSS8, TRIO,
ZEB2, PTGIS, BCL7B, TMEM176A, NAP1L3, IL7R, TBC1D9B, RABGAP1L, TMEM45A, EDNRA, NDUFAF1, MARCKS, SAMD4A, RIOX2, TPK1, ECM2, PURA, NBPF10, BAG3, RAP2A, EIF2S1, PIP, INSL3
